BF-02-AC35_10uM
Homo sapiens, Harmonizome dataset NIBR DRUG-seq U2OS MoA Box Gene Expression Profiles

Dose=10uM, 1-Cyclopropyl-3-[4-(1-phenylpyrrolo[2,3-c]pyridin-3-yl)pyridin-2-yl]urea (Novartis, 156019130)

Link: https://pubchem.ncbi.nlm.nih.gov/compound/156019130
Set type: drug perturbation
Association: gene-drug perturbation associations by differential expression of gene following drug perturbation
Measurement: gene expression by RNA-seq

Increased expression (476):
UPP1, CDPF1, SLC3A2, EIF4EBP1, ZNF593, SQSTM1, PDLIM4, TRIB3, ATF4, TMEM147, ITM2C, FTH1, CD63, FKBP1A, ATP6V0B, TRMT112, STOML2, DCDC2C, MYCT1, KRTAP2-3, CDK4, OXLD1, RPL12, BOP1, OCIAD2,
GDF15, RPL13A, SH2D5, CYSTM1, NME1, MMP3, SNU13, SLC1A5, AKR1A1, LBHD1, CEBPB, NDUFAF3, HRNR, PYCR1, NUPR1, RACK1, COPRS, SLC25A39, MRPL20, AIG1, MRPS34, PFDN2, FOXE3, HAX1, BUD31,
DDIT4, NOP16, NME1-NME2, NOP10, IFRD2, TUBA1C, VAC14, TIMP1, RPL3, SHMT2, RPLP2, NELFE, FAU, EXOSC4, G0S2, CCND2, UBA52, BAG1, AURKAIP1, PEA15, PLIN2, FAM50A, C8orf33, SMAGP, POPDC2,
GSTO1, MRPS25, EGFL7, EFHD2, SLC25A6, CISD3, LEFTY1, MRPS17, SPNS1, PPP1R15A, MRPL13, COTL1, IMP4, CSTB, TOMM40, IRAK1, CTTN, DTYMK, TOLLIP, NBEAL1, PHB2, SLC6A8, KRT34, MTLN, CSNK2B,
SSR3, MED10, YKT6, PRELID1, HMGA1, COASY, MRPL12, CNPY2, SAT2, HSPA8, MRPS16, SNX8, LTAP1, TOMM34, RPS19BP1, SPHK1, BLVRB, AUP1, FTL, BLOC1S1, RPL36, WDR46, TRMT61A, PFN1, PHGDH,
PCK2, MRPL41, TUBB6, HRK, GRINA, FOSL1, RRP9, UBL4A, NME2, APRT, SRMS, MIMS1, TXNL4A, SLC35F6, S100A11, IFI30, GUCA1B, MZT2B, EIF2B2, DNPEP, NUDC, CLUH, EDF1, COX6A1, SYNGR2,
TMBIM6, PHC2, SCAF1, RRP1B, SLC39A1, RPL36AL, ERCC1, EIF3D, TOMM5, RPL4, HSD17B10, FAM86B2, STUB1, PSMG3, RPL7A, IFI35, C19orf53, RPL37A, SLAMF7, BCL2L1, MANBAL, WDR3, TAF10, DUSP2, DDIT3,
MAGEA1, MRPL52, TSEN15, FTCD, RPL15, COMTD1, MTCH1, CCNB1IP1, HNRNPF, ESRRA, NCBP2AS2, YDJC, ENTR1, RHOG, DUS1L, PSMG4, DRAP1, TRIM25, RPL8, ZFP36L1, XAGE5, CHAC1, VGF, TMEM208, LETM2,
MRPL55, JTB, RPS8, EEF1AKMT4, SACK1G, CTU2, RPSA, MRPS15, SLC20A1, LAMA1, ZNF544, GNPDA1, RPL22, CCL3, NFKBIE, FBXW5, SDC4, ARC, SURF2, GPX1, RHBDD2, BAX, SCG5, EIF1, CYTH4,
CUTA, KCNG1, ANTKMT, RPS2, RNASEK, SPINK1, ZNF598, LTBR, XBP1, KIFC3, UROD, PLEKHB2, ATP6V0E1, SLC30A3, BEST1, BEGAIN, LSM10, MPG, SLC39A3, CCT3, GULP1, SCAMP3, COA4, PPIF, LAMTOR2,
IER3, ITPRIP, ANKRD11, FASTKD4, PUSL1, SNX17, UQCC3, NIPAL4, IER2, KXD1, AVPI1, UQCRFS1, EBNA1BP2, RPS5, MCRIP2, CLK3, JMJD4, PSMB8, GADD45A, NAT9, HAGHL, RRP7A, STX3, CSF2, TUFM,
TRPV2, TXNL4B, MFSD12, CTSA, SNRPC, ALOXE3, TMEM216, EMC3, ITPA, B4GALT2, TIMM10, CHCHD5, RBCK1, DPP7, DPH2, RPL31, SLC25A19, CSKMT, CIB1, ATG101, ASNS, DMKN, SLC43A3, COMMD5, PLK3,
SLC52A2, PSG9, CACNA2D4, PTPRK, POLR2I, ZNF622, ARMC10, CLMB, VPS28, SH3BP4, ADRM1, POLD2, MALSU1, MLF2, HLA-E, HPS1, SLC12A9, PSMB4, POLDIP2, PPY, TSR3, SMOX, RPS18, ZFAND3, MCRIP1,
ATOX1, DFFA, PHLDA2, MFSD2B, NOP2, NOL6, GPT2, DCTPP1, PRR9, BTN3A3, MAP2K3, PSMA5, POLR2G, ZNF530, POLR3K, IPO4, R3HCC1, CDC42EP2, PES1, NFKBIB, HHATL, MRPS21, PITHD1, NQO2, ARFGAP1,
COA8, MTHFD2, PDRG1, UTP4, SPG21, POLR1E, RELB, MYO19, LAMTOR1, ESF1, NDUFC2, RABEPK, CLIC1, TRMU, ZNF749, SLC7A11, COL6A1, CD68, OLAH, MT2A, SCAND1, GOLT1A, ARPC1B, HMGA2, ASPNAT,
RNF114, SMIM19, ZMAT3, ARHGEF2, AEN, USP36, NOB1, CALML4, RND3, ASPRV1, SESN2, SIGMAR1, REXO4, PACS2, MZT2A, RSL24D1, NUTF2, NDUFV1, RPLP0, NOP56, GET3, DGAT1, EIF3G, COMT, GAPDH,
SLC38A1, DERL1, EEF2KMT, RPL10A, DUSP12, CLPP, GPATCH4, TRPT1, CHPF, AGRP, RPS15, MYC, ELMOD3, UCN, NRSN2, PEX5, TXN2, RFTN1, DDX49, RNF126, DDX41, EPG5, SLC35C1, M6PR, MDH2,
METTL23, PTRH1, PLIN5, SRXN1, CD276, STK40, GLRX, SPRR2D, YIF1A, EMILIN2, EPAS1, CTSB, PEPD, ZNF296, HSPE1, CEBPG, NDUFAF2, SLC39A13, CYP1A1, WDR74, RPL38, SLC25A21, MORC4, HMGCL, C1orf122,
PEX16, UBE2L3, GRHPR, SLIT3, DUSP5, UQCR11, UQCC1, MRNIP, TIMM50, GDAP1L1, TXNDC17, SPRR2A, SEC61A1, TRIM47, MRTO4, MAFG, PTCD1, WWC1, MAP1LC3B, PDCD11, MRRF, HM13, HDDC3, TRAF1, SLC25A38,
NAA10

Decreased expression (524):
DHRS2, HNRNPD, CLPTM1L, TPM1, STMN1, EDN2, UQCC2, RRM2, TMSB4X, ACTG1, CITED2, RBM3, REXO2, MAGED1, CLU, POTEF, LOXL1, AP1M2, HAPLN1, PRPF8, ANXA2, CPA4, CENPM, CLDN4, ID3,
CRYAB, APOBEC3B, UBB, NAP1L4, PDXK, PTRHD1, MCM7, GLS2, SFPQ, ANXA8L1, MXD4, HNRNPA1, SMARCB1, GSTM4, ID1, CCDC80, CRIP2, KRT17, MYH9, MYL6, PMF1-BGLAP, NPPB, PDLIM1, HBP1, PINK1,
TSC22D1, TFDP1, TBCD, MBOAT2, ERG28, NNMT, KRT8, PDZD2, NES, SYNPO, ADI1, FOXS1, RPS12, PCLAF, NEDD9, MICOS10, HSPB1, CALM2, CXCL14, FZD2, LRPAP1, MAGED4B, CAV1, LOXL4, SUN2,
TPI1, CKB, TUBB4B, DCBLD1, CALM1, RPS27L, TGFB2, IL18, ACKR3, CCT7, TNNT2, MFAP2, HEXIM1, RAP2B, LMNA, RNF138, CLSTN1, ECHS1, HDAC5, GADD45B, CLIP3, S100A10, CARHSP1, CALR, HNRNPDL,
ANXA10, CTNND1, SMIM29, MCM3, SMAD6, TACC3, CRABP2, CDKN2C, BMP4, MISP, DDAH2, SOX4, GPC4, DCTN3, TOP2A, PCLO, PLAC8, SPARC, UQCRC2, ERBIN, LAMA5, KRT80, CIRBP, SDC2, CCDC167,
IGFBP5, KANK2, ITGB5, LMCD1, PDLIM2, TAGLN, CDKN1B, YWHAQ, NDUFS2, CALU, SMAD3, USP5, BNIP3L, YWHAH, UBE2C, FN1, CYTH3, FOXO6, RAB15, MAGED2, CDKN2D, BABAM1, MCRS1, AHNAK, PNPLA2,
POLA2, HDGF, RIPOR2, TRO, C19orf33, CHST14, F2R, CNFN, TCP11L1, CENPN, FSTL1, CREB3L1, SPSB3, DYNLL1, COL4A2, C1orf198, FSCN1, XPO1, WNT11, MTURN, LGALS1, OST4, NOTCH3, IRS1, ZSCAN2,
RNF5, SEC14L1, MN1, KIF20A, IDH2, WFS1, CSDC2, TRIO, COX14, PHF19, RPS29, PLK2, PHLDB2, CLIC3, COL1A1, TAF8, PI4KA, PRDX1, HR, TNS3, CDC25C, PGRMC2, TUBA4A, GPRC5A, ATP5MC1,
FDFT1, GLI2, PSRC1, SEMA3B, WBP1L, SERPINH1, RCOR3, CAMK1D, DOCK2, TRPC4AP, PIF1, CDK14, VPS72, GABARAPL1, S100A2, PSMD4, TRRAP, LONP1, TIMP2, ANAPC15, RBP1, RMI2, FN3KRP, MYL2, ARID1A,
NCAPD2, HDLBP, FKBP1B, PALLD, TIMP3, PPT2, EDIL3, ROGDI, JPT1, CHD4, MUSK, CNN1, NBR1, TMSB10, GINS2, COL16A1, IGF1R, CYB5A, SRSF1, CSE1L, DHX40, ANO2, VASN, APLP1, SYNGR1,
AMPH, SIX5, CDK5, TCF19, MBLAC1, LOX, TMEM132A, LRIG1, TIAM2, CAMK1, TEAD2, CALD1, CKAP2L, NREP, CRELD2, GSN, KATNAL1, BCL11A, ARHGEF40, KTN1, UACA, GNAI2, MARCKSL1, CDCA2, BORCS8,
CDC42EP3, TGM1, HMGB2, HSD17B4, HAGH, MICALL2, JUP, SDK1, BRD8, ANKRD2, HYAL2, TMEM37, PLAT, IFITM3, PIAS3, TNNT1, TMEM92, GNB1, ARL4D, DDX46, PTOV1, ECH1, EFNA4, PPME1, CTSL,
CCDC102A, GLB1, CEP76, FRYL, CCDC28A, CCN2, SNRNP200, TCF7L2, PDHB, HNRNPA2B1, ANP32E, FXYD6-FXYD2, ESPL1, CCL26, CD70, CCDC24, PTMS, INKA2, ZMIZ1, OLFML3, RPL22L1, RAD21, BMPR2, ST6GALNAC5, BMP5,
ASH2L, NTM, TRAPPC12, MEPCE, MXD3, PCOLCE, GPX8, WIPI2, SRSF2, NDUFA13, PBK, GSDMD, TBC1D31, GPR162, CCNG2, KHK, DPYSL2, TK1, E2F1, FSTL3, KIFC1, GSTZ1, CKAP4, PBXIP1, SPTB,
ESCO2, DNAJC9, CNN3, POLE4, EPHB3, RIC1, METTL4, COL12A1, DYSF, RBM4B, VCP, CCNE1, NFATC2IP, BCAR1, CAVIN1, KLHDC2, SAC3D1, HOXC6, UBALD2, DBN1, BMP1, TCAIM, PPM1D, MUC1, MBD5,
TNFSF9, DENND3, RTN4R, ZBED11, TENM2, MTA3, PDPN, TMEM45A, CDA, U2AF2, S100A4, PPP1CC, PIK3IP1, BIK, OBSL1, WNT5A, HRCT1, MDK, DCPS, NFIB, ATF7IP, CDC45, BEX3, HMGCR, CBX2,
ACOT8, TMPO, CYTH2, PLCE1, KIF4A, AURKA, ABHD14A-ACY1, SACK1D, OGFOD3, HUWE1, TPX2, MMP2, C1D, MPP2, LINC02762, NDRG1, AMIGO2, NUAK1, RNF103-CHMP3, STRA6, SCX, NEK7, AKIP1, ADNP, SYT17,
DLC1, KLC4, HYAL3, FOXN3, ZXDB, DHX9, APOLD1, MED25, CDKN1C, TMEM238, CHD1L, HERC2, TANC2, EFNA1, SOAT2, TRPV4, SPTAN1, MAP3K7CL, TAF9B, PANK4, PTPN21, RABGGTA, SHCBP1, LIMS2, PRKCA,
SLC22A17, RBX1, MAP3K20, TMEM271, JADE1, ST3GAL5, MMP24, VKORC1, PXDN, TFDP2, WEE1, ITGA7, AP2A1, ARHGEF39, HMX2, CXXC5, ZKSCAN2, BBS2, DSN1, TELO2, E2F2, TEF, TUFT1, IL31RA, TGFBI,
FANCG, TSEN34, LGALS3BP, PLCXD1, SEPTIN6, ZNF83, ARHGAP29, HJURP, RABAC1, ZNF707, DAB2, SUMO2, FHOD1, GOLGB1, PFDN1, ITSN1, FAM111A, MAP3K3, HDAC6, INPPL1, C8orf58, FRMD6, MYEOV, SIN3B, PPP2R1A,
NUCKS1, KANK1, MKI67, CRADD, MSMO1, EPB41L2, KNSTRN, PDGFRB, ALDH3B1, SP8, MTUS1, PDK2, FIBCD1, LANCL2, SPIRE2, SEMA4B, ENC1, PTCH1, C1orf53, RBMS2, DLGAP5, ZFHX4, KIF3C, UBE4B
